Organism: Homo sapiens
Source: Enrichr library LINCS L1000 Chem Pert
Set type: genes differentially expressed after treatment with a drug or compound
Resource: https://clue.io/

Up-regulated or higher (56):
ALDH18A1, ALDH4A1, AMDHD2, AP2S1, APOE, ARHGAP28, ATP2B1, ATXN10, CACNG5, CAPN10, CCNC, CCND3, CDC14A, CEP104, CEP72, CEP76, CERS4, CHD8, CHML, CLDN7, COL6A1, CYP51A1, DSG2, EDA, EGF,
ERAP1, ESR1, ETF1, GOLGA1, GPR107, GZMA, HIPK3, HSPH1, IGHM, INTS9, IQCH, ITGA2B, MELK, NABP1, NPAS1, NPAS2, NPR2, PAX4, PLCE1, POLR1C, POU5F1P4, RAD51C, RAP1GAP, RARB, RNGTT,
ST3GAL6, TAF6, TBXA2R, TPI1, UBQLN2, ZBTB3

Down-regulated or lower (32):
- ADCK2 (aarF domain containing kinase 2)
- ADGRB3 (adhesion G protein-coupled receptor B3)
- ALPK3 (alpha kinase 3)
- ANK1 (ankyrin 1)
- ARID3B (AT-rich interaction domain 3B)
- ATP9A (ATPase phospholipid transporting 9A)
- ATXN7L1 (ataxin 7 like 1)
- BIN3-IT1 (BIN3 intronic transcript 1)
- BLMH (bleomycin hydrolase)
- BMP8B (bone morphogenetic protein 8b)
- CA4 (carbonic anhydrase 4)
- CANT1 (calcium activated nucleotidase 1)
- CAT (catalase)
- CCDC144A (coiled-coil domain containing 144A)
- CD84 (CD84 molecule)
- CHN2 (chimerin 2)
- COPB2 (coat protein complex I subunit beta 2)
- CTSD (cathepsin D)
- DCAF7 (DDB1 and CUL4 associated factor 7)
- EVA1B (eva-1 homolog B)
- FAM53B (family with sequence similarity 53 member B)
- HAND2 (heart and neural crest derivatives expressed 2)
- HDAC6 (histone deacetylase 6)
- HFE (homeostatic iron regulator)
- HOXD10 (homeobox D10)
- KIF14 (kinesin family member 14)
- LYRM1 (LYR motif containing 1)
- NPEPL1 (aminopeptidase like 1)
- PCM1 (pericentriolar material 1)
- RUVBL1 (RuvB like AAA ATPase 1)
- TMCO1 (transmembrane and coiled-coil domains 1)
- TRIM2 (tripartite motif containing 2)

Gene set: CPC004 PC3 24H-proscillaridin a-10.0
